Gene set: CRCGN013_HEPG2_24H:K02
Species: Homo sapiens
Database: Harmonizome dataset Carcinogenome Chemical Perturbation Carcinogenicity Signatures
Description: o-phenylenediamine.2hcl 20.4 um perturbation at 24 h in HEPG2 (Carcinogenome)
Set type: small molecule perturbation
Association: gene-small molecule perturbation associations by differential expression of gene following small molecule perturbation
Measurement: gene expression by L1000 assay

Increased expression (479):
ABHD4, BLCAP, INPP1, CCDC92, STX1A, DDB2, RFNG, MICALL1, ABCB6, TUBB6, LRP10, DYNLT3, DUSP14, PMAIP1, CNPY3, PPARG, CDPF1, TIMP2, CTSL, CPSF4, ANKRD10, FOSL1, HERC6, IL4R, KEAP1,
KIFBP, PRAF2, TXNRD1, KCNK1, KLHL21, ADGRE5, LSR, GADD45A, FOS, GPC1, SLC75A1, DNAJB2, POLD4, NUDT9, ETS1, DYRK3, KHDC4, TERF2IP, RELB, P4HA2, RPS6KA1, DFFA, SERPINE1, CHN1, MAP7D1,
BAD, MOK, IGFBP3, TOR1A, CASC3, HSPA1A, CSRNP2, SQOR, ULK1, GNAI1, TWF2, ADRB2, VAT1, DUSP6, PRKCQ, TBPL1, RRS1, KDM5A, ZNF226, ALAS1, SLC27A3, ADGRG1, CAPN1, NOL3, COL7A1,
DDR1, INPP4B, BAX, LRRC41, CCND3, ABCC5, RXYLT1, MKLN1, SLC3A2, MCOLN1, P4HTM, SHC1, CABYR, SUV39H1, TMEM115, TP53I3, SMAD3, MLLT11, GPR87, CEMIP2, PHTF1, LCN2, MMP1, SKIC2, FAM193A,
TKTL1, HCFC2, RNF25, NR1H2, RBM10, TESK1, LOC122526780, FNBP4, RAB11FIP1, CLK3, LAMB3, FFAR3, SCAND1, IER3, SNAP25, MVP, PANX1, FRS2, RCBTB2, ZNF282, IL11, PNKP, PORCN, PARP12, AKAP17A,
ZNF45, RIPK1, GPN2, NISCH, E2F2, MBOAT7, NOTCH1, RAP1GAP, SNAI2, TDP2, TFE3, MAD2L1BP, LIF, FEZ2, ELAC2, TRIM8, GSTZ1, XPC, MICAL1, TOMM34, ZNF227, MICA, PLEC, ORMDL2, MAMLD1,
ZXDC, ZNF222, PKM, DGKA, BPHL, CSNK1E, LTBR, PRKD2, TRNAU1AP, PTGES, RSPH10B2, PSPC1, TIGAR, HERC5, MINDY1, CD8A, KLF5, KLHL36, SLCO3A1, RALB, MICALL2, THUMPD2, PTPN6, RGPD1, CAVIN3,
MSL1, APOBEC3C, TLE3, SSBP2, ASCC3, HGS, GNLY, TXLNA, ALDH3A1, AGL, LPAR2, NSUN3, CSK, SYNRG, ARAP3, CLPX, GATA3, PARP8, TRIM13, LAMC2, NT5C, NIT1, SCPEP1, CYP4F11, PRRG2,
PHIP, HBEGF, UPF3A, INTS5, UIMC1, GABARAPL1, OSGIN1, PCGF3, SLC22A4, ATG9A, CYP1A1, ZNF557, MMAB, SLFN12, STRN4, ZFTRAF1, BAG2, PIH1D1, ABTB2, REG1B, TCTA, CSAD, MARK4, RHOF, ATG2A,
PINK1, PMS2, BECN1, POPDC3, MAP3K14, APPL2, GFPT2, KLRC4-KLRK1, MAST2, IL2RA, INPPL1, GPRC5C, SGCB, NBR1, POMT2, LTC4S, TUBG2, C6orf89, RIN1, RAB21, YIPF3, FMNL1, SQSTM1, ZNF79, ZW10,
STX4, OAS3, C2CD3, ERCC3, MAPK7, UST, TCP11L1, PSMD2, PLPP1, ANKRA2, THSD1, CD9, ANKRD2, EPN2, ELF4, TBCC, NT5M, TNIP1, CPM, PNMA8A, MUC2, RGL2, MAPK8IP3, OFD1, ZNF212,
PPIE, SLC6A16, CLIP4, PHF1, ZYX, H2BC21, ROGDI, EPHB2, ALDH1A3, ZDHHC17, CUL7, TBX3, CCL2, KAT2A, ITGA5, ARHGEF2, PLAU, SIN3B, FRYL, SLC29A3, NME3, CBR3, ABL1, ZNHIT2, COL17A1,
E4F1, BTG3, ZNF646, LTK, SYMPK, FASTKD5, CDR2L, PCDHA10, PHLDA3, SRPK3, ZNF75D, MMP3, TVP23B, TBC1D3G, PROCR, ITPKC, LRFN4, KDM5C, ZNF350, NECTIN2, MAPKBP1, SPTBN4, CIDEC, ZNF195, PLD3,
CIC, SH3BP1, GPATCH3, TCF15, CYTH2, PIAS3, CSNK1G1, DYNC1I1, SRD5A2, AARSD1, BTG2, UNKL, FHIP2B, SMIM5, EFNB2, PIGG, DHX30, PRRC2A, ZNF268, TEX11, IL3RA, ST18, SSX2, EPHA3, STAMBP,
CHST8, RBMS1, ANPEP, PIK3R3, TBK1, CHST11, PPY, FTSJ3, NINJ1, HSD17B14, TRAPPC6A, TIAM1, ZFC3H1, RNF19B, GPR171, ST3GAL1, MTCH1, NCOR2, ZAP70, MYL5, STARD3, CAMTA2, ZNF34, PPCDC, GZMB,
APH1B, YJU2B, TPGS1, OTULINL, WDR26, MSX2, SNW1, TRIM68, PRKAA1, MAPKAPK2, OPRD1, TMEM35B, PCSK1N, RAD54L2, CTSZ, TRIM16, ZFP36, EAPP, MAFG, TUT7, BRMS1L, ZNF180, MED17, NELFE, PAGE4,
EDC3, HAND2, GABRE, RNF40, NCBP3, PLEKHM2, POMGNT1, HTATIP2, TMBIM1, THBS4, PACSIN3, PITPNM1, SLC25A22, FKRP, MYOF, ETFB, MUTYH, MST1R, GFI1, PPP2R5B, TAF1C, EVX1, SLC26A6, BBC3, HSPBAP1,
S100A2, SBF1, ELMO3, PHC1, BTN2A1, SPATA20, PRR15L, BRD4, IGHMBP2, PELO, CHPF2, STK17A, CAVIN1, MECP2, CGB8, ROM1, TBC1D1, DNM2, MAN2C1, LOC124904942, KIFC3, NFKBIE, PSMD3, FAM13A, TLK2,
BNIP2, HPSE, TREH, BCL3, FOXO4, CD63, BTG1, KCNAB3, ATF3, ZNF589, AMDHD2, TRPM2, HLX, RCOR3, PLAUR, BCAS4, IFNG, PCNX1, SERPINB6, SYNE2, BPNT2, TRIM21, CBFA2T2, MYF5, SFMBT1,
DHX8, FBXO28, CARD10, SLC43A3

Decreased expression (435):
PCCB, PROS1, FGFR4, TIMM9, ISOC1, HMGA2, HERPUD1, ADI1, C5, LBR, RPIA, SLC35F2, PGM1, CCNA2, HEATR1, B4GAT1, PSMG1, MYC, PKIG, NIPSNAP1, PSRC1, C2CD5, CCNB2, HS2ST1, PYCR1,
AURKB, PLK1, UBE2C, TCTN1, DNAJC15, RFC2, G3BP1, RPS5, HMGCR, PHKB, STMN1, CDC20, CDK1, HACD3, ENOPH1, TMEM109, HMGCS1, BLMH, PECR, USP6NL, NUP93, CCNB1, PCNA, ANO10, LSM6,
TRIB3, FDFT1, RPN1, ANXA7, RSU1, EPB41L2, SOAT2, DCK, COG2, CHEK2, CNDP2, ZDHHC6, LDHD, UGDH, MAP3K4, FBXO5, ALDOC, WDR7, WASF3, IGF2BP2, AMBP, AHSG, HADH, CRYZ, CDK4,
MTHFD1, THAP11, PCBD1, ASGR2, ITIH2, CHMP6, SCCPDH, KDELR2, NUS1, FGA, AK4, AURKA, FGL1, DENND2D, SEH1L, APOH, MRPL12, GINS2, DSCC1, BIRC5, HMMR, SERPINA7, APOA2, SLC2A10, ERO1A,
SAA4, ERBB2, LAGE3, HDAC2, MELK, SERP1, FARP1, NR1H4, FAT1, METTL9, VDAC1, TIPRL, HAT1, ITIH3, CPB2, PRR7, GCSH, NT5DC2, CAMKMT, DCTPP1, SLC27A5, KIF15, SULT2A1, POLE2, NFIL3,
PDIA6, EIF5, CLIC4, SLC25A13, GLOD4, MAD2L1, MYL9, MSRA, DAG1, AP1AR, RHOBTB1, CRELD2, MYBL2, SHCBP1, DHCR24, FBF1, CANX, TOP2A, DNAJA3, ADH1A, MTFR1, ITGB5, SCARB1, PIGR, TMEM97,
CNOT7, ITFG1, MAT2B, PXMP2, GINS1, FGG, DDAH1, HSPD1, YME1L1, GPC3, FYN, RABL3, DECR1, LIMS2, SLC66A2, VRK1, GTF2A2, TMED10, REEP5, ABCE1, PM20D1, DLGAP5, ADAM10, KIF11, INHBE,
TESC, ZMIZ1, MRPS27, PAICS, SRPRB, PLSCR1, F9, RNF130, LYPLA1, OXA1L, VTN, MRPL3, PTGES3, CWF19L1, PARP1, NHP2, PAFAH1B3, TYR, AKR1D1, NHLRC2, C4BPA, CHEK1, MCM10, SPDEF, BANF1,
TMPO, MAOB, RNASE4, PIK3C3, SLC29A2, MAN1A1, C8A, SCD, OIP5, GCA, ABCD3, SNX5, UBE2NL, LRRC40, ATF6, TOP2B, ANKRD46, FNBP1L, SERPIND1, FIS1, ADH6, MRPL19, HSPE1, GTPBP8, DERA,
MBL2, PRDX4, ELAVL1, SDF2L1, GOLPH3L, LOC124907782, SLC17A2, PDSS1, SERPINA10, MRPL44, DHFR, NOL11, HIBCH, ISOC2, EML4, PPP4C, TIMCC, MSH2, A2M, FGB, MORF4L2, HPR, IDI1, PTPRK, PLEKHJ1,
C8B, SATB1, EBAG9, STIL, AUNIP, NANS, POLR3K, SERPINA1, EHHADH, TMED5, PEBP1, NTAQ1, PIK3CB, FHIT, SSR3, RBBP4, BUB1B, ANG, SERPINC1, TTF2, COMMD10, LSM5, TMA16, HEATR3, PARG,
WASHC5, DPYD, TM9SF2, RIDA, BNIP3, GNAS, ORC6, ORM2, CD5L, TXNDC5, AKR7A2, CENPA, COMMD9, VIPR1, MYH10, NCAPH, TBC1D8B, AGMAT, MPC1, WDR18, TRAPPC3, ATP5F1C, STX8, HBG1, APOC1,
EHBP1, CTNNAL1, CYP51A1, VCAM1, SORT1, ASGR1, EXTL2, KIF4A, RHOT1, SLC1A4, GDPD5, LCMT1, THEM6, ANO3, NUP43, GALNT1, MSMO1, MSH6, PCM1, PAH, SERBP1, TMED2, DCP2, ITGA8, RAB3IL1,
HSPA14, GPHN, BEX2, DPYS, DBF4, TMEM243, GDI2, SFXN1, HEBP1, TMX1, DDX46, TRAK2, UNC13B, CCNC, CELF2, DARS2, F7, MCM6, PSMD10, STX7, HAMP, ALDH18A1, MRPL35, NME1, ATP5F1A,
U2SURP, SKA1, PIP4K2B, HMG20B, VTI1B, MAT1A, ALDH8A1, PGAM4, UXT, SLC45A2, MRPL37, UGT2B28, EIF3CL, SEPHS2, NUP133, UQCRC2, MPZL1, SLC35A3, UBE2L6, TTK, GFUS, SPC25, UNC50, PSME1, CHMP4B,
IGFBP1, LYZ, RLIG1, CYP2A6, CDC73, E2F8, UTP20, APOC3, ICAM3, FKBP3, DUT, ENTR1, ZFP30, C4A, ERBB3, HPX, MRPS2, SGF29, CNN3, TMEM50A, ANGPTL8, HMOX1, UNG, DBR1, TXNL4A,
RENBP, DNAJC5, UGP2, LRRC8D, SEPTIN11, RGS7, FBXO11, STXBP2, ECT2, RBMX, TOMM70, TXNL1, SNRNP25, IQGAP2, ZNF816, ATP13A3, BARX2, PHB1, ABCG5, CYB5B, PGK1, CLIC3, ALDH1B1, HNRNPA3, CFI,
CDC23, GJB1, TEX2, CNIH1, CFHR2, SLC2A2, KCTD20, HSD17B10, ARMC8, IMPACT
